Organism: Homo sapiens
Source: CM4AI KOLF21J CRISPRi Gene Perturbation Atlas, Harmonizome

Up-regulated genes (239):
ABCC12, ACSM1, ADAM10, ADCY7, ADGRF5, ADH1C, ADH6, AGTR1, AIPL1, AMN, ANKRA2, ANKRD2, ANKRD33, ANKS4B, AOC1, AR, ARHGAP18, ATE1, ATG4C, ATOH7, ATP8B2, AXDND1, BCAS1, BCL2L13, BORCS6,
BRMS1, C1orf167, C1QTNF4, C2orf78, C2orf80, CACNB1, CALHM1, CAMK2A, CAPN9, CARNS1, CATSPER2, CBLN3, CD33, CHST7, CMSS1, CNTD1, CNTF, CNTN6, COL6A5, COX8C, COXFA4L2, CPLX4, CRX, CXCR4, CYP3A4,
CYSLTR1, DCAF8, DCBLD2, DEFB131B, DEPP1, DGKZ, DLG4, DNAAF8, DNAH8, DRC7, DUOXA1, EIF3G, EPHA10, EPHX4, ERICH6B, ERMN, ERP27, FADS6, FAIM2, FAM153A, FAM163A, FATE1, FGF23, FKBP2, FOXD1,
GABRA6, GABRR1, GALP, GALR3, GARIN5B, GID8, GLOD5, GOLGA6A, GPR22, GPR26, GPR62, GRAP2, GREP1, GRK6, HDC, HLTF, HPGD, HPX, HSBP1L1, HSD17B1, HSPB7, IDO2, IFNK, IL12A, IL16,
IL21, IL9R, INPP5B, JPT1, KANK1, KCNK18, KCNK3, LAMTOR3, LCN15, LCT, LHFPL7, LIPJ, LOC102724877, LOC124903233, LPGAT1, LRRC24, LRRC31, LRRC37A2, LRTM3, LYL1, LYPD2, MAPK11, MARCHF2, MARK1, MCHR2,
MCUB, MED11, MEIG1, MESP1, METTL21A, MOGAT3, MPST, MRC1, MS4A15, MSANTD5, MUC13, MUCL3, MYH8, MYLK2, NCMAP, NHLRC2, NPR3, NRG1, NRIP2, OLAH, OR13C3, OR2L3, OR52N1, OR6F1, P2RY8,
PAX6, PDE1B, PDF, PDHB, PDIA2, PDS5B, PGM5, PIRT, PIWIL1, PIWIL3, PLA2G2C, PNPLA1, PON3, PPBP, PPP1R1C, PPY, PRICKLE4, PROK1, PROZ, PRR35, PRRT1B, PRSS21, PSMD1, PXT1, RBBP8NL,
RDH8, REM1, RHBDD2, RHBDD3, RHOJ, RNASE6, RNASE9, RPS3A, S100G, SERINC2, SH3TC2, SIRPB2, SKOR1, SLC10A5, SLC17A3, SLC17A8, SLC38A3, SLC38A8, SLC39A7, SLC5A1, SLC7A9, SLCO1C1, SLFN14, SMAP2, SMIM5,
SMPD4, SMPX, SNX4, SPEGNB, SPI1, SPINK13, SPINT3, STAR, STEAP4, SYT15, TAF12, TBC1D28, TBX6, THAP12, THRSP, TK1, TMA7B, TMC3, TMEM100, TMEM121, TMPRSS11F, TOMM20L, TPGS2, TPPP, TRARG1,
TREML2, TRIM60, TRPV2, TTLL8, UGT2A1, ULBP3, UPP2, VKORC1, ZBED6, ZFTRAF1, ZMYND10, ZNF614, ZNF678, ZNF768

Silenced gene: ZDHHC4
